# REST INHIBITION HUMAN GSE40695 CREEDSID GENE 1710 DOWN

Organism: Homo sapiens
Source: ChEA3 benchmark signatures
Content: genes that go down after a single transcription factor is knocked out, knocked down or overexpressed (GEO study)

Genes (312):
CCN1, NSDHL, HSPE1, CENPW, STARD4, GNL3L, GNG11, MRTO4, URM1, PDCD5, H3C11, TEX15, BLOC1S1, ALG14, RABL3, CDCA8, CLRN1, CEP70, DPYSL5, SQLE, MTTP, ROMO1, NDUFA2, CYP1B1, LIX1,
NQO1, POSTN, SNORD68, SNORD75, ITGA11, TKTL1, CYP51A1, CNN2, RPSAP15, SNRPG, MSMO1, SNORD36A, NCBP2AS2, ZDHHC11, TPRKB, HOXA7, S100A13, PCDHB13, CCN2, CSRP1, SCRG1, SNORD4A, PMF1, HSD17B7P2, PI15,
SNORD59B, CFL1, SRRT, FAU, H1-5, SNORD13P2, MPDU1, SC5D, NOL12, ZNF141, CLIC1, PNPLA3, PODXL, ARHGAP19, ATP5MC1, SNORA3B, H2BC11, PCDHB5, PDAP1, AFDN-DT, FAHD2A, MMAB, TSLIG3B, SNORA10, TXNIP,
EIF2S3, SNORD41, ADAM12, PCDHB15, ARRDC4, FITM2, CHODL, KLF11, HSP90AA6P, MGST2, CSRP2, PCDHB14, TNFAIP6, SNORD36B, TAGLN, CNTN6, SLC35F6, PCP4, H4C8, KCNJ13, DPH6, HMGCR, COX6C, FRMD3, FABP3,
LSS, SLIRP, SYT17, ME1, IL1A, SNORA73A, THBS1, TMEM97, ABCA5, MVD, SNORD21, PMP22, MYL9, CHRDL1, TUBB4A, SNORD50B, H2AC6, H2AC16, SNORA5A, H2BC13, PCDHB3, FAHD1, ANKRD1, BABAM1, H2BC12L,
CLDN1, CFI, STS, EBP, POLR3D, H4C2, TXNL4B, MRPL33, H3C12, ARPC4, H3C7, RAB8A, P3H2, OPCML, IGFBP3, HILPDA, SNORD49A, NHP2, SNORD33, ACAT2, LY6G5B, OR51E2, INSIG1, RNASEH1, ARRDC1-AS1,
MYOF, SNORD24, OAZ1, SRM, COL11A1, OTULINL, CYTOR, F2RL2, SNRPA, LUM, LAS1L, PALMD, XRCC2, H2BC8, ZNF234, MAMDC2, AJUBA, TYRO3, H1-10-AS1, NTN4, CDCA3, ACLY, SZRD1, LPAR6, H2AC12,
F2RL1, ANXA1, DMAC1, WWC2, ZNF767P, SRF, PAIP2B, KLF10, ACTG2, MAL2, NEXN, POLE4, NIPAL2, MAPKAPK5-AS1, H2AC8, H4C5, NDUFB3, GREM1, CCDC178, ANAPC15, IFITM3, CENPI, GAS5, ZNF69, H2AC15,
SNORD78, PTRHD1, RPL35, EGF, TIGD1, H3C8, NTM, FDPS, PCDHB11, PLK1, UQCC5, ARL4D, ATP5IF1, H2AC20, ANAPC11, DEPDC4, ATP5F1E, FAHD2B, SLCO4C1, YJU2, STK32B, SLFN12, H2AC14, TTF2, CYB5B,
STAT4, DHCR24, H2AC17, PSG3, CRYBB2P1, VGLL3, CD209, ANXA3, SNORD116-5, IRS1, CP, TMOD1, MCTS1, DHCR7, IDI1, PHF5A, CDH13, ABCC9, MAGOHB, QTRT2, CASQ2, LRAT, AP4S1, ILF3-DT, LTO1,
CRYBA1, SERF1A, LDLR, P2RX3, FADS2, DHFR, ZNF271P, IGFBP7, SMDT1, SNORD4B, PMM2, H4C15, LINC00467, HMGCS1, ZNF33B, RPPH1, RNU4-2, H4C9, GGCT, H2BC10, PRMT8, PRPS1, CA8, H2BC14, RBM3,
CCDC81, DSP, FZD5, EIF5AL1, RPLP2, GJA1, DDTL, PKM, H4C14, IMMP1L, H2BC21, DIABLO, AK5, H4C12, SNORD116-23, FDFT1, ARHGDIB, FDPSP2, PPP1R11, H2AC18, OR1D5, ZNF781, H1-3, DNAJC15, SREBF2,
PIR, ING3, OTOGL, GABRR1, LINC00052, KRT10-AS1, SNUPN, GRB14, SNORA7B, SNORD116-9, RPS21, POLR1HASP
